Gene set: aconitine-1784
Species: Homo sapiens
Database: Harmonizome dataset CMAP Signatures of Differentially Expressed Genes for Small Molecules
Set type: small molecule perturbation
Association: gene-small molecule associations by differential expression of gene following small molecule perturbation
Measurement: gene expression by microarray

Increased expression (100):
ACAA2, ACADS, ACTC1, AIMP2, ALDH4A1, APH1B, ARL4C, ATG2A, ATXN2, C17orf75, CACNG4, CAMSAP2, CCKAR, CDC14A, CDK12, CHN2, CTIF, DIP2C, DMBT1, DOK2, DST, EGFR, EPS15L1, FBXL18, FGL1,
FMOD, FRMD1, FZD4, GABRA4, GDPD3, GNL3L, GP2, GSK3A, HPS4, IQCK, KHSRP, LAD1, LDAF1, LY6G6C, MAGED2, MLLT10, MOB3B, MR1, MTAP, MTERF4, MTHFD2L, MXD4, MYRF, NDRG2, NFATC4,
NPPA, NR4A1, NSD3, NTF3, NTRK3, OGG1, OPLAH, OPRK1, P2RY4, PADI1, PADI2, PAFAH1B3, PDCD4, PDE4D, PHLDA3, PISD, PITPNA, PKN1, POLR3D, POMT1, PSMD9, PTGDS, PTK2, PTMA, RAD51D,
REC8, RGS12, RGSL1, SEC14L4, SLC11A1, SLC7A8, SORBS3, SPG7, SRSF1, ST6GALNAC4, SYDE1, TAS2R1, TJAP1, TMEM70, TNS1, TOX4, TPD52L1, TRAIP, TRIM10, TUBA4B, ZFAND6, ZIM2, ZNF419, ZNF473, ZNF79

Decreased expression (100):
- PRMT3 (protein arginine methyltransferase 3)
- APOBR (apolipoprotein B receptor)
- TSPYL2 (TSPY like 2)
- NOD1 (nucleotide binding oligomerization domain containing 1)
- HEATR3 (HEAT repeat containing 3)
- STAR (steroidogenic acute regulatory protein)
- COQ6 (coenzyme Q6, monooxygenase)
- FABP5 (fatty acid binding protein 5)
- CTSG (cathepsin G)
- MICAL1 (microtubule associated monooxygenase, calponin and LIM domain containing 1)
- RPL34 (ribosomal protein L34)
- ANKRD11 (ankyrin repeat domain 11)
- MATK (megakaryocyte-associated tyrosine kinase)
- PMPCB (peptidase, mitochondrial processing subunit beta)
- NRBP1 (nuclear receptor binding protein 1)
- PDP1 (pyruvate dehydrogenase phosphatase catalytic subunit 1)
- KIF4A (kinesin family member 4A)
- TENT5A (terminal nucleotidyltransferase 5A)
- CCDC25 (coiled-coil domain containing 25)
- YRDC (yrdC N6-threonylcarbamoyltransferase domain containing)
- AP5S1 (adaptor related protein complex 5 subunit sigma 1)
- TMEM33 (transmembrane protein 33)
- UBE2NL (ubiquitin conjugating enzyme E2 N like (gene/pseudogene))
- CCNT1 (cyclin T1)
- TTPAL (alpha tocopherol transfer protein like)
- ATG4A (autophagy related 4A cysteine peptidase)
- ANXA2P2 (annexin A2 pseudogene 2)
- CNP (2',3'-cyclic nucleotide 3' phosphodiesterase)
- NDUFA1 (NADH:ubiquinone oxidoreductase subunit A1)
- CS (citrate synthase)
- BCL2L13 (BCL2 like 13)
- FAM222B (family with sequence similarity 222 member B)
- GJD2 (gap junction protein delta 2)
- ANKRD46 (ankyrin repeat domain 46)
- OVGP1 (oviductal glycoprotein 1)
- RPS14P3 (ribosomal protein S14 pseudogene 3)
- TOPORS (TOP1 binding arginine/serine rich protein, E3 ubiquitin ligase)
- PPP2R5E (protein phosphatase 2 regulatory subunit B'epsilon)
- KIAA0894
- NIPSNAP2 (nipsnap homolog 2)
- SYT13 (synaptotagmin 13)
- UNC50 (unc-50 inner nuclear membrane RNA binding protein)
- AGL (amylo-alpha-1,6-glucosidase and 4-alpha-glucanotransferase)
- SLC25A40 (solute carrier family 25 member 40)
- SLC35E3 (solute carrier family 35 member E3)
- GTF2I (general transcription factor IIi)
- MTERF1 (mitochondrial transcription termination factor 1)
- WDR37 (WD repeat domain 37)
- PRELID3B (PRELI domain containing 3B)
- IMPACT (impact RWD domain protein)
- PEPD (peptidase D)
- SLCO4A1 (solute carrier organic anion transporter family member 4A1)
- LINC00339 (long independently transcribed non-coding RNA 339)
- C11orf21 (chromosome 11 open reading frame 21)
- NXF3 (nuclear RNA export factor 3)
- CRIP1 (cysteine rich protein 1)
- CD9 (CD9 molecule)
- MID1IP1 (MID1 interacting protein 1)
- CCDC86 (coiled-coil domain containing 86)
- TCTN2 (tectonic family member 2)
- LBR (lamin B receptor)
- AUP1 (AUP1 lipid droplet regulating VLDL assembly factor)
- NADSYN1 (NAD synthetase 1)
- KIF15 (kinesin family member 15)
- GDAP2 (ganglioside induced differentiation associated protein 2)
- COQ2 (coenzyme Q2, polyprenyltransferase)
- VSIG4 (V-set and immunoglobulin domain containing 4)
- CEP85 (centrosomal protein 85)
- TTBK2 (tau tubulin kinase 2)
- RAB11FIP1 (RAB11 family interacting protein 1)
- AZI2 (5-azacytidine induced 2)
- C11orf68 (chromosome 11 open reading frame 68)
- NUCB2 (nucleobindin 2)
- SYNE3 (spectrin repeat containing nuclear envelope family member 3)
- ZNF271P (zinc finger protein 271, pseudogene)
- KLHL12 (kelch like family member 12)
- MEIS2 (Meis homeobox 2)
- CX3CR1 (C-X3-C motif chemokine receptor 1)
- NUP43 (nucleoporin 43)
- ANKFY1 (ankyrin repeat and FYVE domain containing 1)
- LACTB2 (lactamase beta 2)
- XRCC2 (X-ray repair cross complementing 2)
- PNRC1 (proline rich nuclear receptor coactivator 1)
- PIM2 (Pim-2 proto-oncogene, serine/threonine kinase)
- UBQLN2 (ubiquilin 2)
- RP2 (RP2 activator of ARL3 GTPase)
- PSTPIP1 (proline-serine-threonine phosphatase interacting protein 1)
- TMEM38B (transmembrane protein 38B)
- ZNF443 (zinc finger protein 443)
- MORC3 (MORC family CW-type zinc finger 3)
- KCTD15 (potassium channel tetramerization domain containing 15)
- GUF1 (GTP binding elongation factor GUF1)
- MRPS34 (mitochondrial ribosomal protein S34)
- KIFC1 (kinesin family member C1)
- WDR13 (WD repeat domain 13)
- IPCEF1 (interaction protein for cytohesin exchange factors 1)
- VPS8 (VPS8 subunit of CORVET complex)
- RPRD2 (regulation of nuclear pre-mRNA domain containing 2)
- VPS35L (VPS35 endosomal protein sorting factor like)
- ALG6 (ALG6 alpha-1,3-glucosyltransferase)
